# Methylprednisolone succinate_LoVo

Organism: Homo sapiens
Source: Harmonizome dataset Tahoe Therapeutics Tahoe 100M Perturbation Atlas
Set type: drug perturbation
Association: gene-drug perturbation associations by differential expression of gene following drug perturbation
Measurement: gene expression by RNA-seq

Methylprednisolone succinate perturbation in LoVo cell line (Tahoe Therapeutics)

Increased expression (100):
EPS8 FAT1 MDM2 SLCO1B3 FLNB TBL1XR1 GFPT1 ITGA6 PRELID2 SHROOM3 PTPRG TXNRD1 TRIM2 SLC7A11 CALB1 PTPRK DSCAM THSD4 FOXO1 GOLGA4 MYOF PPFIBP1 KCNK1 AKAP13 GPRC5A
GARS1 HSP90AB1 EEF2 PKP2 UGT1A6 CANX MSI2 SPTBN1 EEF1A1 ANKRD11 HNRNPA1 FOXP1 PLAC8 CDC42BPA RFX3 PCBP2 KMT2C LMO7 PCDHB16 TTC3 PTPN13 TBC1D8 MYH9 RNF145 AKAP9
MON2 EIF4B ZNF292 ARHGAP26 RAD51B BIRC6 MGAT5 ETNK1 TMTC2 LRBA EXT1 SOS1 BTBD9 RBM39 ABHD17C COG5 PDE4D PPARG ZFC3H1 SEC31A SLTM GCNT3 MED13L ZFAND3 CCPG1
PPP3CA ARHGEF12 HSP90B1 OGA FGD4 PHLPP1 AFDN VPS13C HNRNPA2B1 UBA6 NOS1AP SETD5 ESYT2 TNFRSF10B CTNNA1 PTEN CEMIP CTNND1 PABPC1 PAG1 PTPN12 CDK19 ASNS TCF12 MYO6

Decreased expression (100):
TPT1, RPLP1, RPS6, RPL35A, TMSB10, RPL34, RPS8, RPLP2, RPS19, HLA-B, RPL37A, RPL31, RPS12, RPS23, PTMA, HSP90AA1, RPS13, CD55, RPS24, RPS29, IFI6, RPS25, IL1RAPL1, RPS14, GAPDH,
ACTG1, RPL26, RPL38, RPS27A, RPS21, RPL36, RPL11, RPL9, RPL37, RPS3, RPL28, CEACAM5, ISG15, DNAJA1, RPL36A, RPL8, RPL12, RPL19, ZSWIM6, RPS11, IFI27, RPS15, S100A6, LRRC23, RPS17,
RPL23, RPL32, NPSR1, S100A9, RPS10, INTS6, LOC102724023, FRMD5, SP100, IER3, RPL7A, KRT18, CATSPERB, RPS5, S100P, CALM1, MYH14, RPS16, RPL27A, RACK1, F3, IFITM3, FTL, S100A11, RABGEF1,
RPS27, HLA-A, POTEF, RPLP0, PKM, CEACAM6, XAF1, RPL30, RPL10A, PERP, ZFP36L2, S100A10, EIF5B, RPL35, RPL36AL, AGR2, ZC3HAV1, NABP1, TUBB4B, TSPAN8, NPR2, RPL27, NUDT4, INHBA, FAU
